Organism: Homo sapiens
Source: Enrichr library LINCS L1000 Chem Pert Consensus Sigs
Set type: genes differentially expressed after treatment with a drug or compound
Resource: https://maayanlab.cloud/sigcom-lincs/#/Download

Up-regulated or higher (250):
NCAPG RHCG VRK1 PEBP1 MBOAT7 ANXA2 FBXO5 SPARC PNN HOOK2 KIF14 ASF1B BIRC5 RBM34 S100A9 CDK4 SERPINA1 MCM4 BARD1 GINS2 DNM1L CDC20 SFPQ KIF23 R3HDM1
FBXW12 NOLC1 CENPF HNRNPL HBB PODXL MACF1 FCN1 DIRAS3 C4BPA ZYX A2M HMMR DHRS2 BUB3 CDCA4 RNASEH2A KCTD12 CDK1 LSM6 HEATR1 PF4 MPZL2 DEPDC1 MYH10
CYCS CTPS1 NUP93 CENPN EIF5B SMC1A MELK LGALS3BP UBQLN2 CIT CDCA3 RHOBTB3 KIF11 YWHAB CTDSPL CKAP2 TIMM9 SPTAN1 IL7R HNRNPK FABP5 UBE2C EIF2S3 TOP2A RAB4A
SCD5 CDKN3 SIGLEC15 CDK2 KLK11 SHCBP1 CBFB UQCRH ECT2 PRDX2 ZNF160 TUBB4B ATAD2 KRT13 HSPA8 LMNB2 NR4A1 THBS1 WEE1 CCNF PRKDC PPBP KLK10 CD36 RRM2
KIF18A PRR11 S100A7 MKNK2 GMNN THOC2 ARHGDIB CLEC11A CCNE2 PTTG1 KLF6 EIF3A VCL DHFR WASHC4 FABP4 S100A8 NR2F2 MCL1 PPIF CASP2 UBE2S HAUS2 ADD3 SPINK1
ENG ATP5MC3 KIF18B CEP55 TTR MAPK13 ERGIC2 RAB3B NUTF2 PTX3 SPTBN1 ATP8B1 MBD2 PKIA FILIP1L PBK HAT1 LYZ ANXA1 NEK2 GTSE1 XPO7 CD93 NEFM CYP4B1
OGFOD1 IMPDH2 SLIRP NRGN SERINC5 PLK1 PRC1 COX7B HNRNPA3 CCN2 S100A12 DLGAP5 ELOVL2 RHOB PARP2 RGS4 TGFBR2 CDCA8 NPY1R ITGA6 POLE2 PPRC1 TACC3 RFC3 VTN
MRPL15 SPRR3 NRIP3 CTTN ENY2 MYBPC1 CST2 ASPM AURKA TFRC CDC25B ARID5B DTL CDV3 SCML1 MKI67 TMPO CST1 MALL ALCAM LAMP5 OPHN1 MARCKS PHLDA1 UBAP2L
PCLAF KIF20B BUB1 ZFHX4 CCNB2 ZNF721 AFP SLC4A1 CCNB1 UBE2E3 IL1RN TACSTD2 DLK1 GPC3 SKA1 JPT1 DCPH1 MYBL1 NCAPH ZWINT HACD3 C7 CDC25A DLC1 KIF20A
UCP2 COL8A1 SSBP1 RRS1 KPNA2 TLE1 TAF9B CCNA2 KLF2 DKK1 APOA1 RRM1 GNAQ EGR1 ASAP1 TPX2 CKS2 OXTR SERPINA5 SERPINB9 F2R CXCL14 RFWD3 TFDP1 ATP5F1D

Down-regulated or lower (246):
SCRG1, GPX3, ATP2B1, SLC12A7, KCTD5, FKBP4, ADAMDEC1, PDLIM4, INSIG2, SNX10, FAM114A1, P4HA1, WDR41, CPE, FTH1, CREM, C1QA, TXNRD1, EXT1, IL1R1, ABCC3, AKR7A2, NDFIP1, IRF8, CPB1,
FOXC1, C1S, EGLN3, LITAF, MXI1, STK38L, EPHX1, CST3, ALDH3A1, TFPI2, ZMYM2, LPAR1, CRYAB, SLC1A1, NBR1, SLC7A5, PRAME, ST18, GALNT7, TMSB15A, NBEA, CREB5, CCL18, ALDOC, ALDH3A2,
SESN1, GCLC, SPINT2, UST, ARNT2, YTHDF1, GOLM1, IDO1, LGR5, BNIP3L, PLXNB2, TMEM158, VCAM1, COBL, STK26, LARP6, LMO4, PTGIS, SLC39A14, ABCG1, PTGES, NUPR1, AKR1C2, XYLT1, SERPINB6,
RBKS, ATF4, DIXDC1, GPR183, AKR1A1, ASNS, GFPT1, FAM149A, DHX40, CD200, GNE, ZNF395, APOBEC3G, GAREM1, FAM171A1, APLP2, SLC7A11, FRY, MLF1, UGDH, CXCL6, FMOD, BECN1, SLCO4A1, CLIC4,
CALCOCO2, TIMP3, TSPAN4, GULP1, TERF2IP, EREG, NEBL, UBE2L6, PDIA3, DRC9, GLRX, KYNU, PTN, CES1, P3H2, MLF2, SYT17, P2RY14, STXBP3, FAM117A, CXCL9, ABCB6, IDS, MT1F, HBP1,
DACH1, WWOX, RBPJ, AKR1C1, SLC67A1, LHFPL2, PKIG, TNFAIP6, ACKR3, ALDH2, NDRG1, NOVA1, WDR19, RETREG1, DDIT4, MAOA, PROM1, BNIP3, MKRN1, AKR1C3, COMP, LDLRAD4, GSDMB, MT1M, MAP3K8,
EMX2, HMOX1, VEGFA, ERBB4, AGR2, ATP9A, SIDT2, CADM1, PAPSS2, ADAMTS5, ME1, ZSCAN18, BASP1, CHN2, DCLK1, HILPDA, ACAD8, CBS, HPCAL1, EIF2AK3, SOD2, TSPAN1, NAXD, GABARAPL1, ALDH1A3,
NIT1, HDHD5, RAB38, REG1A, ADA, CXCL10, COXFA4L2, CDK8, KDM7A, SPRED2, XBP1, RNMT, TNFAIP8, ABCC1, CHI3L2, VPS72, COL9A2, HERPUD1, DNAJB1, DDIT3, COL9A3, ADO, NBL1, PYGL, DNAJC12,
G6PD, CTH, JAG1, NFIL3, ANG, VGLL4, CRELD2, RAP1GAP2, ARHGEF2, DSTN, MAOB, HSPA6, STC1, CYP4F11, KMO, TRIB3, PFKP, AZGP1, CCNB1IP1, PSAP, CLU, PHGDH, MAP7, CCNG2, ALDH1A1,
GALNT12, PMP22, PXDC1, SH3BGR, UCHL1, GEM, FEZ1, ODC1, GDF15, PROCR, HYOU1, TPD52L1, CAMKK2, TNIP1, SNX6, HTATIP2, ABL1, PACSIN2, PRKCZ, PHYH, IGFBP2

Set: AR-C133057XX
